TMEM47
Homo sapiens, Harmonizome dataset CM4AI KOLF21J CRISPRi Gene Perturbation Atlas

transmembrane protein 47 (NCBI Entrez Gene Database, 83604)

Set type: gene perturbation
Association: gene-gene perturbation associations by differential expression of gene A following perturbation of gene B
Measurement: gene expression by RNA-seq

Increased expression (207):
AKR7A3, MPIG6B, SLC6A4, TNFSF10, UTS2B, ZNF843, GRAPL, RTN4RL1, IL22RA1, RERGL, CHRNA10, HES2, ISLR, TG, LGALS4, FNDC9, CRB1, CCR9, CELA2A, CCL5, ARSF, MYBPC3, ROPN1L, PAX8, MFAP5,
OPRL1, DMRTC1B, ASB17, RSPO1, ADH1B, SLC9C2, BSX, FGF17, PRR29, ASGR2, CPLX3, SLC39A12, ATOH1, BHMT2, OC90, TCP11, GAGE12H, F2, ACVRL1, CRX, OR10H1, MS4A18, TDRD6, TNFRSF9, PCDHB1,
PON1, OAS1, HR, MAGEB1, OR7C1, CBLN3, ASB4, GZMM, OR52E4, EXOC3L1, ZNF705G, SPATA22, PGA5, OR51M1, UGT2B4, LRRN4CL, GATA5, HTR3C, KRT83, SYCP2, TSGA13, ST6GALNAC2, AGTR1, ZNF705D, SERPINA11,
ZNF208, GPR35, SLC6A2, SLC6A7, GPR33, HTRA4, SIX6, XPNPEP2, GPR4, NRN1, TAS2R9, P2RY6, OR2F2, KLK12, DHH, IL40, ALOXE3, WNT7A, C2CD4B, GSTT4, ENTPD8, DEFB131B, PAGE4, SPATA3, CYP4F22,
TBXT, NANOGNB, PTGIR, CRYBB2, PRSS1, RNF225, WNT16, COL6A5, TEX53, RIIAD1, TEX26, DKK1, LMX1A, GAS2L2, EFCC1, MOS, GPR62, IP6K3, DEFB109B, C20orf204, IL9R, SMIM43, EPGN, DNAAF6, KLHL6,
PMCH, AMER3, DEPP1, SGCG, GPBAR1, RHAG, CYP2W1, SYTL4, H3-5, EPX, TAS2R46, PRICKLE4, PITX2, OR5A1, PFKFB1, RNASE9, SGCA, DDX53, FOXP3, VEGFD, LRRC46, KCNK3, ARHGAP20, PLAAT4, CYBB,
PTGDR, DYDC1, FAM25C, RGR, POU3F2, HCRT, ABCA12, GIP, SLC37A1, SPINK1, ABRAXAS2, ANGPT2, APP-DT, KAT6A, NSG1, ZNF689, BAD, MKI67, EMX1, ARL17B, RAI2, VMO1, MUC1, MRPL12, APOH,
ATP13A4, GNAO1, OR2A1, OXLD1, XRN1, LYSMD4, FMNL2, TMEM170B, KLHL14, IGF1, OIP5, SLC31A2, TAPBPL, FAM163A, C6orf62, ZNF703, APLP2, NEURL1B, LRRIQ1, PRMT2, CYB561A3, TNRC6B, TCF24, RNASEH1, CPEB3,
AGAP9, TNK2, RPS20, TFCP2L1, CBX6, ATP6V0D1, SLC35A5

Decreased expression (88):
- ATP5MGL (ATP synthase membrane subunit g like)
- COL8A1 (collagen type VIII alpha 1 chain)
- ABTB1 (ankyrin repeat and BTB domain containing 1)
- JAKMIP1 (janus kinase and microtubule interacting protein 1)
- CIROZ (ciliated left-right organizer protein containing ZP-N domains)
- OAS3 (2'-5'-oligoadenylate synthetase 3)
- CYP4X1 (cytochrome P450 family 4 subfamily X member 1)
- HEY1 (hes related family bHLH transcription factor with YRPW motif 1)
- ZNF534 (zinc finger protein 534)
- ASB12 (ankyrin repeat and SOCS box containing 12)
- SPAG8 (sperm associated antigen 8)
- C2orf78 (chromosome 2 open reading frame 78)
- VCX (variable charge X-linked)
- GALR2 (galanin receptor 2)
- ATOH7 (atonal bHLH transcription factor 7)
- SPINK14 (serine peptidase inhibitor Kazal type 14 (putative))
- PTGER2 (prostaglandin E receptor 2)
- RGL4 (ral guanine nucleotide dissociation stimulator like 4)
- CFAP119 (cilia and flagella associated protein 119)
- SLC9A2 (solute carrier family 9 member A2)
- NPPC (natriuretic peptide C)
- GJA3 (gap junction protein alpha 3)
- LOX (lysyl oxidase)
- FADS6 (fatty acid desaturase 6)
- CERKL (CERK like autophagy regulator)
- FNDC1 (fibronectin type III domain containing 1)
- LYL1 (LYL1 basic helix-loop-helix family member)
- VSTM1 (V-set and transmembrane domain containing 1)
- DND1 (DND microRNA-mediated repression inhibitor 1)
- IZUMO4 (IZUMO family member 4)
- ASAH1 (N-acylsphingosine amidohydrolase 1)
- CR1 (complement C3b/C4b receptor 1 (Knops blood group))
- TRIM72 (tripartite motif containing 72)
- ZNF718 (zinc finger protein 718)
- MRPS22 (mitochondrial ribosomal protein S22)
- TXNDC12 (thioredoxin domain containing 12)
- TUBG1 (tubulin gamma 1)
- RASGRF1 (Ras protein specific guanine nucleotide releasing factor 1)
- VPS35L (VPS35 endosomal protein sorting factor like)
- RPL7A (ribosomal protein L7a)
- C1RL (complement C1r subcomponent like)
- FAM107A (family with sequence similarity 107 member A)
- UBE2B (ubiquitin conjugating enzyme E2 B)
- COTL1 (coactosin like F-actin binding protein 1)
- ANKRD9 (ankyrin repeat domain 9)
- WASHC3 (WASH complex subunit 3)
- KIAA1586 (KIAA1586)
- NAGPA (N-acetylglucosamine-1-phosphodiester alpha-N-acetylglucosaminidase)
- ATN1 (atrophin 1)
- FBXW8 (F-box and WD repeat domain containing 8)
- CCDC85A (coiled-coil domain containing 85A)
- HDAC4 (histone deacetylase 4)
- VPS51 (VPS51 subunit of GARP complex)
- CD52 (CD52 molecule)
- PCBP3 (poly(rC) binding protein 3)
- CAT (catalase)
- SYTL1 (synaptotagmin like 1)
- KGD4 (alpha-ketoglutarate dehydrogenase subunit 4)
- HMCN2 (hemicentin 2)
- CCN5 (cellular communication network factor 5)
- SYNPO2 (synaptopodin 2)
- SEPTIN6 (septin 6)
- RPL3 (ribosomal protein L3)
- STXBP5 (syntaxin binding protein 5)
- GPR19 (G protein-coupled receptor 19)
- CTPS1 (CTP synthase 1)
- CFAP221 (cilia and flagella associated protein 221)
- TOMM20 (translocase of outer mitochondrial membrane 20)
- CD1D (CD1d molecule)
- ZNF784 (zinc finger protein 784)
- PHF20 (PHD finger protein 20)
- DHPS (deoxyhypusine synthase)
- CPAP (centrosome assembly and centriole elongation protein)
- SEC61A2 (SEC61 translocon subunit alpha 2)
- CIRSR (corepressor of RBPJ and splicing regulator)
- ZDHHC13 (zDHHC palmitoyltransferase 13)
- YIPF1 (Yip1 domain family member 1)
- CSTF3 (cleavage stimulation factor subunit 3)
- TRERF1 (transcriptional regulating factor 1)
- FANCE (FA complementation group E)
- QTRT1 (queuine tRNA-ribosyltransferase catalytic subunit 1)
- CDK9 (cyclin dependent kinase 9)
- CYSRT1 (cysteine rich tail 1)
- PDCL2 (phosducin like 2)
- SH2D7 (SH2 domain containing 7)
- SMIM3 (small integral membrane protein 3)
- MYH10 (myosin heavy chain 10)
- LEAP2 (liver enriched antimicrobial peptide 2)
